# SUB1 (DataSet_02_117)

Organism: Homo sapiens
Source: KnockTF
Method: differential expression after knockdown or knockout of a transcription factor or cofactor; direction is not given

Most changed genes, in the source's order (500):
TRPM8, LRFN4, C5AR1, LRP2, PRR5L, ADAMTS12, FBLN2, DLGAP3, DPEP2, NFAM1, MUC5B, MICAL2, SORCS3, SRI, CNDP1, DUOX2, VXN, LAMA2, OTOF, IL15RA, ADAM8, SLC7A11, NID2, P2RX1, KRT37,
IL2RB, COL5A1, ADAMTS14, DNAH10, ENAM, RSAD2, ARHGEF4, SCN5A, EGR3, GGN, TMOD4, ULBP1, RIMS4, PKHD1L1, ZNF423, LGI3, ZNF880, ETV1, NAV3, HOXA7, SCHIP1, RAET1K, LRRC36, INSC, SLC16A6,
ZNF418, IPCEF1, IL33R, WIPF3, SYCP3, BEST1, ALOXE3, NELL2, HBG2, PDK4, PODN, H2BC17, RPH3A, DUOXA2, MYLK3, FUT1, ACP7, CYP3A43, MT1G, TFF1, IFI44, PKD1L1, PCLO, RHOD, SNAI3,
POLR2J2, MYB, SUB1, GFAP, ADAMTSL3, EYS, DIO2, AQP3, LRRN4, FIBCD1, FOSB, HAPLN3, SEPTIN1, PSG9, CYP17A1, NRXN3, ZSCAN10, RASGEF1B, GNA14, GGT6, CCDC87, COL1A1, EFHD1, POU2F2, PSG3,
SLIT2, ME3, CYP26B1, FLNC, CBFA2T3, LIN28A, DNAI3, ATP8B5P, ARHGEF33, NHERF4, CALB2, ENKUR, FGF1, WLS, CDHR1, GLOD5, SATB1, ODAD3, TCF24, NR4A3, GABRR2, NKAIN2, SEPTIN4, OLFML2A, VNN1,
UGT1A1, H2AC18, LOC100133920, IGFBP3, TRIP6, TNFSF13B, TSPAN11, MYO18B, PDX1, CCDC144BP, LRATD1, TPPP, KCNH6, FAM89A, FANK1, H1-4, TM4SF19, MYL7, SLCO5A1, ZNHIT2, DNAI4, EXTL1, LAMP3, BATF3, SPTBN4,
MN1, NAALADL2, MITF, MUC12, VGLL3, EMX1, KCTD19, CPA1, TECTB, LRRC46, DNAI7, MDFIC, PLD5, TRIM17, CAPN11, GOLGA6A, COL21A1, FHAD1, HPSE, EGR1, NRIP3, FBXO39, MMP3, CSMD3, PPIL6,
TNFRSF9, EPN3, SLC7A8, SH2D3C, SNPH, PLCD4, PTPRB, SPTBN5, CRB2, HTR3B, IKZF3, VANGL2, PARM1, ECEL1, CSPG4, KBTBD11, SFMBT2, POU5F2, PCDHA11, ZNF595, KIF26B, GOLGA8IP, FFAR2, HAO2, CHI3L1,
TIMD4, SEZ6, TFF2, JDP2, RTN1, SELL, GSTA2, CCN1, ANGPT2, LRFN1, TMEM266, H3-5, CLDND2, HSPB7, ZNF618, LOXL1, RAPGEF3, ZFHX4, PPP1R16B, ENOX1, EGR2, LGR6, ZDHHC19, CCDC110, PCDHA9,
COL6A4P1, S100A3, HOXC9, CEL, NAGS, RTN4R, IRF4, LRRC25, WFIKKN1, PECAM1, NRXN2, ANKRD53, GPR61, TIMP4, GFI1B, TDRD12, GOLGA6B, PCDHAC2, SOX7, LIME1, S100A9, TGFB2, SLC1A7, TRIM54, HS6ST2,
CDK14, KISS1R, ZMYND12, ALDH3A1, PLA1A, TNNC2, CTSO, RPL13AP20, TEDC2, CNGB1, PHLDA2, H2AC20, RASSF2, FPGT-TNNI3K, NKAPP1, CALCR, SELE, MMP25, MYO3B, OSBPL6, CYTH4, CTSZ, KLHL4, FOLR3, FASLG,
PLEKHG1, TEX14, PMEPA1, PACSIN1, CD93, ENTPD1, SSTR1, HABP2, BDKRB2, MYO7B, ANO5, THEMIS, GPR156, ABCA13, PRKX, KRT12, BNIP5, DPF3, RTL5, PCDHGA12, AKAP12, HAVCR2, SNED1, SH3BP5, TPPP2,
FBXO15, TUBAL3, STRC, B3GNT3, FCGR2A, RASGEF1C, NEURL3, NOTCH3, PLPPR3, PDGFB, CDH15, MAMLD1, ACR, CHAC1, GDF1, ABCA6, RAPSN, FRMPD2, GUSBP3, NR4A2, C9orf153, PRDM6, ALDH1L2, ATP2A3, KIRREL2,
NTN3, TMEM200A, FAM177B, OTOAP1, MLPH, AXL, TMEM160, GPR161, ROR1, KRTAP5-9, SOCS3, ELOVL3, NOVA1, FOS, CNTF, DEFB1, GPHA2, MYO15A, WIPF1, KIF17, ADAMTS9, NSD1, C11orf86, RBP2, BCL2A1,
PLAC8L1, SLC11A1, IL23A, INHBE, RRAD, IYD, KCNK6, ELOVL4, ADORA3, COX4I2, ALLC, KATNAL2, KLK2, EMB, HIC1, CHRM4, PBX1, SHC4, OXCT2, PCDHGC5, FLJ16779, CFD, GPAT3, LAT, CNIH2,
DUSP13B, TNIK, RUNDC3A, SLC68A1, ZNF850, WDR86, GNMT, OAZ3, HBEGF, CENPM, GREM2, ANKRD1, TMEM92, FAM151A, CAMK2A, CAPN9, KEL, WNT11, VNN2, CDC20, KCNQ4, CD27, PTGES, SYNPO2, SCUBE2,
SLC34A3, SLC12A8, KRTAP5-8, TAGLN, TAC3, FAM180B, METRNL, CCL20, TMEM17, CD79A, CATSPER1, GARIN5B, EFR3B, ARG1, ARHGAP24, BMP6, HS3ST3A1, PLSCR2, CAMKV, CD300A, MZB1, PDGFD, KANK4, CASP1, CHADL,
MDFI, SCG3, CTCFL, PRKCG, TTPA, C20orf144, ADM2, PCDH1, APLP1, ADORA2A, KIF1A, HEATR4, LIF, LIG1, RFPL4A, ALPK2, SCN4B, KLRC2, CYP26A1, CLEC4M, MED12L, B3GNT5, ITGB3, TIMP1, CORIN,
HSD17B6, TMC8, TSSK6, MAGIX, LEFTY2, TEX12, LOC100268168, ADCY10, BAAT, ITGA2B, MMP24, EGLN3, FAM110A, BIRC5, RBM24, PLEKHG3, PLA2G3, CYP2S1, MAB21L4, TMEM63C, PGLYRP2, SLC16A5, DOHH, PMAIP1, CEBPA,
TNFRSF1B, ADAM28, ACTN2, MEF2C, RASL12, P2RX3, EXPH5, SLC8A2, BCL11B, PLAAT2, BMPR1B, TMEM132B, LYSMD2, ABCA12, RBMS3, ILDR1, TRIM55, GRIK4, FAM27C, RAB6B, KCNJ9, HEYL, KSR2, NEGR1, UGT8
